ellipticine-5779
Homo sapiens, Harmonizome dataset CMAP Signatures of Differentially Expressed Genes for Small Molecules

Set type: small molecule perturbation
Association: gene-small molecule associations by differential expression of gene following small molecule perturbation
Measurement: gene expression by microarray

Increased expression (99):
- ACTA1 (actin alpha 1, skeletal muscle)
- ADAMTS1 (ADAM metallopeptidase with thrombospondin type 1 motif 1)
- ADAMTS5 (ADAM metallopeptidase with thrombospondin type 1 motif 5)
- AQP3 (aquaporin 3 (Gill blood group))
- ARC (activity regulated cytoskeleton associated protein)
- ATF3 (activating transcription factor 3)
- BAMBI (BMP and activin membrane bound inhibitor)
- BMP2 (bone morphogenetic protein 2)
- BMP4 (bone morphogenetic protein 4)
- BTG2 (BTG anti-proliferation factor 2)
- C9 (complement C9)
- CD40 (CD40 molecule)
- CDC14A (cell division cycle 14A)
- CDHR2 (cadherin related family member 2)
- CEACAM21 (CEA cell adhesion molecule 21)
- CHGA (chromogranin A)
- CILP (cartilage intermediate layer protein)
- CITED2 (Cbp/p300 interacting transactivator with ED-rich tail 2)
- CRABP2 (cellular retinoic acid binding protein 2)
- CSPG5 (chondroitin sulfate proteoglycan 5)
- CXCL2 (C-X-C motif chemokine ligand 2)
- CXCL3 (C-X-C motif chemokine ligand 3)
- CXCR4 (C-X-C motif chemokine receptor 4)
- CYP1A1 (cytochrome P450 family 1 subfamily A member 1)
- DEPP1 (DEPP autophagy regulator 1)
- DIO3 (iodothyronine deiodinase 3)
- DLX2 (distal-less homeobox 2)
- DUSP1 (dual specificity phosphatase 1)
- DUSP10 (dual specificity phosphatase 10)
- EDN1 (endothelin 1)
- EGR1 (early growth response 1)
- EGR2 (early growth response 2)
- EGR3 (early growth response 3)
- EPHA4 (EPH receptor A4)
- FGF18 (fibroblast growth factor 18)
- FGR (FGR proto-oncogene, Src family tyrosine kinase)
- FOS (Fos proto-oncogene, AP-1 transcription factor subunit)
- FOSB (FosB proto-oncogene, AP-1 transcription factor subunit)
- GADD45B (growth arrest and DNA damage inducible beta)
- HEXIM1 (HEXIM P-TEFb complex subunit 1)
- HOOK1 (hook microtubule tethering protein 1)
- HSD17B6 (hydroxysteroid 17-beta dehydrogenase 6)
- HSPA6 (heat shock protein family A (Hsp70) member 6)
- ID2 (inhibitor of DNA binding 2)
- IL6 (interleukin 6)
- KCNIP1 (potassium voltage-gated channel interacting protein 1)
- KCNJ2 (potassium inwardly rectifying channel subfamily J member 2)
- LAMA2 (laminin subunit alpha 2)
- LBH (LBH regulator of Wnt signaling pathway)
- LGR5 (leucine rich repeat containing G protein-coupled receptor 5)
- MADCAM1 (mucosal vascular addressin cell adhesion molecule 1)
- MC5R (melanocortin 5 receptor)
- MLLT10 (MLLT10 histone lysine methyltransferase DOT1L cofactor)
- MMP10 (matrix metallopeptidase 10)
- MYCL (MYCL proto-oncogene, bHLH transcription factor)
- NEFH (neurofilament heavy chain)
- NEFM (neurofilament medium chain)
- NFKBIB (NFKB inhibitor beta)
- NPTX2 (neuronal pentraxin 2)
- NR4A2 (nuclear receptor subfamily 4 group A member 2)
- NSUN6 (NOP2/Sun RNA methyltransferase 6)
- NUP88 (nucleoporin 88)
- OR2B6 (olfactory receptor family 2 subfamily B member 6)
- PAIP2B (poly(A) binding protein interacting protein 2B)
- PCDH9 (protocadherin 9)
- PITX2 (paired like homeodomain 2)
- PLIN2 (perilipin 2)
- PNMA8A (PNMA family member 8A)
- POLR2A (RNA polymerase II subunit A)
- PPP1R15A (protein phosphatase 1 regulatory subunit 15A)
- PRB3 (proline rich protein BstNI subfamily 3)
- PTHLH (parathyroid hormone like hormone)
- RCN3 (reticulocalbin 3)
- RGCC (regulator of cell cycle)
- RGS16 (regulator of G protein signaling 16)
- RGS4 (regulator of G protein signaling 4)
- RIMS3 (regulating synaptic membrane exocytosis 3)
- RND1 (Rho family GTPase 1)
- RPL10L (ribosomal protein L10 like)
- SAT1 (spermidine/spermine N1-acetyltransferase 1)
- SELPLG (selectin P ligand)
- SERPINB13 (serpin family B member 13)
- SGK1 (serum/glucocorticoid regulated kinase 1)
- SLC16A4 (solute carrier family 16 member 4)
- SLC16A6 (solute carrier family 16 member 6)
- SLCO2B1 (solute carrier organic anion transporter family member 2B1)
- SMAD5-AS1 (SMAD5 antisense RNA 1)
- SNAI1 (snail family transcriptional repressor 1)
- SPAG8 (sperm associated antigen 8)
- STC1 (stanniocalcin 1)
- SYT17 (synaptotagmin 17)
- TEX14 (testis expressed 14, intercellular bridge forming factor)
- TMOD1 (tropomodulin 1)
- TNFAIP3 (TNF alpha induced protein 3)
- TNFRSF11B (TNF receptor superfamily member 11b)
- TNFSF9 (TNF superfamily member 9)
- TRIM29 (tripartite motif containing 29)
- TRIM49 (tripartite motif containing 49)
- ZNF224 (zinc finger protein 224)

Decreased expression (100):
AAR2, ADRB2, AEN, ANKZF1, ARID4A, ARMC7, ASAP1-IT1, ASTE1, ATXN7L3B, BANP, BRF2, BYSL, C10orf88, CDC42EP2, CDCA4, CENPC, CLDN4, COA7, COIL, CROCCP2, CSTF1, DDX31, DNAJB1, DNMT3B, DOLK,
E2F6, EFNA1, EFNA4, ERCC6L, FADD, FBXL2, FKBPL, FZD8, GEMIN4, GSPT2, H1-3, H1-4, HAUS3, HJURP, HMGA2, HMGXB4, IER2, IMP3, JMJD4, KIAA0753, KLHL9, LMNB1, LRRC8E, MAPK6, MED17,
MED7, MGA, MPHOSPH10, MRM3, MSL2, MUL1, PCTP, PRKRIP1, RANBP6, REV1, RIOK2, RLF, RPP38, RUFY2, SCAF8, SLC38A2, SPATA2L, SPEG, SPRY1, SUZ12P1, TAF7, TBK1, TGS1, TRIB1, TRIM13,
TRIM32, TRIM68, TYW2, WDCP, WDR5B, ZBED8, ZBTB24, ZBTB44, ZNF107, ZNF112, ZNF134, ZNF14, ZNF232, ZNF273, ZNF322P1, ZNF324, ZNF443, ZNF552, ZNF557, ZNF623, ZNF675, ZNF696, ZNF8, ZNF85, ZXDC
